Set: GSE131649 6 V 3 HEMIN HUMAN
Species: Homo sapiens
Database: Enrichr library RummaGEO DrugPerturbations 2025
Study: GSE131649
Set type: genes differentially expressed after treatment with a drug or compound
Resource: https://rummageo.com/

Up-regulated or higher (1290):
RENBP, PLEKHM1, TYRO3, SEC61B, GOLT1B, ARCN1, NPC1, CTSD, NAA25, ZFP37, MAP4K2, COPG1, MPZ, PDLIM4, SEC24C, DNAJB4, COLEC11, RINT1, MYDGF, IRGQ, APOL1, C19orf84, XKR6, LURAP1L, FLNA,
LYVE1, C3AR1, SHCBP1, RAB18, YIPF3, RAB33A, YPEL3, SAP30L, SEC61A1, WDR53, CTSL, WDR20, ZC3H12A, GPR107, KLHL38, HOXC12, PCBP1, DEDD2, C7orf33, SDF2, SNX29, SLC7A7, PLAAT3, MAN2B2, PIM3,
BBS9, ADRM1, SMURF1, TSLIG2, FOXA1, CLDND2, TMEM243, SPINK4, MKNK2, SGK1, AMIGO2, MRPS11, ZBTB21, CHD8, GSC2, PRKCA, ALS2, TRIO, BAIAP2, ARF4, IRF7, FTSJ3, PJA2, IRF2, TRIM56,
SCRN1, TM4SF19, FBXO28, HSPA1L, AFTPH, NQO2, SLC3A2, AKR1B10, ARMCX5-GPRASP2, ZSWIM1, NT5C2, EFCAB14, PSMD1, KDELR2, IL1A, SEM1, TMF1, SEC24A, PHTF1, MAGED2, CENPO, NRDC, PHACTR1, YAF2, TSLIG3A,
SPART, NOMO2, RNF103, CRIM1, COPB1, CLEC1B, KDM5A, OTULIN, DNAJC25, RABAC1, BCAS1, SIRT4, PITHD1, AKR1B1, YIPF6, FAM241B, FAM174B, OSTC, AMN1, SLCO2B1, CDK12, UBE2A, GLIPR1, NANS, CREB5,
CPPED1, SEC24D, TRIM27, CLTC, PSMD2, P4HA2, CD68, PPP1R11, BACH2, HEY1, MADD, ATG101, EYA3, RNF31, TPM4, RAPGEF2, FBXL3, CLDN12, CHMP1B, CREB3L2, OR8G5, HEXIM2, UBQLN1, TBK1, CHTOP,
HSPB8, TREM1, MANF, OSBP, GOLGA8B, SHLD3, LRRTM1, MIS12, VMP1, SEC23IP, USP14, SHISA4, PIR, RIMOC1, ARMCX5, TMEM214, ATP6V1C1, CASTOR2, OTUD7B, ARFGAP3, PDIA4, DMAC2, TP53BP1, VCX3A, ADAM17,
BET1L, MAPK13, TGIF1, ADAMTS12, TCTN1, TTC7A, AEN, SPRING1, THAP5, CPEB2, SPMIP3, ZSCAN20, HMOX1, MED8, AP5Z1, UBAP1, UBR2, MAGEB1, LPIN1, MPHOSPH10, TMEM263, LEMD2, YTHDF3, GRM8, MAPK8IP2,
BEX5, TNFRSF1A, TMED9, ARID3B, CREB3L4, EIF4E2, C12orf43, SPHK1, CDK2AP2, GAS2L3, SLC61A1, SLC17A5, PSMD4, TCP11L2, BRD1, DCT, ZNF280B, PTGES2, ATMIN, PSG4, GATC, GORASP2, CASP8, NRBP1, DNAI1,
ULBP2, ITIH5, PRDM10, HERC4, NES, MAFG, TXNRD1, GPN2, SBK3, IGF2, GGNBP2, SLC35E4, PSMD12, TTC9C, APOL2, NANOS2, FBXO38, CASP7, KIAA0319, SH3GLB1, IDS, MAGEB2, IQGAP1, RB1CC1, ANKRD17,
NUMBL, TMEM273, VWA7, EPB41L1, SLU7, ANK3, KCTD7, EDRF1, MBOAT7, PLEKHA4, TCEAL9, LIMA1, RANBP10, SIGLEC9, MAGEH1, SYT12, ZBTB38, SOCS5, IPPK, IL18, ACOX3, YIPF5, SNAI1, MIER2, NCDN,
CCDC80, IFT20, PROC, NUB1, PLPP2, LRIF1, GSN, PLEKHF1, SLC30A7, PSME4, GDAP2, TMEM233, ARID4B, BCL11B, FBXL13, GGA2, OR8G3, SEC62, MYO18B, PARD6B, RELA, NFIL3, XRRA1, SYNRG, TNKS,
KIF3B, SERTAD2, SLC66A1, CDC26, FAM180A, WBP2, SLC48A1, C2CD3, MTRF1L, PFN2, STOX2, TDP2, SRGN, PPP1R15A, FAM114A1, ABLIM3, RHBDD2, SUCO, LRP12, SLC7A6OS, NUPR1, USP11, IGF2R, MARF1, LONP2,
TCEAL7, RBM34, ZNF697, PI16, OSGIN1, WDFY3, PYGB, DOHH, TSR2, TSSC4, RNF113A, IWS1, TRIP11, MAP7, TFE3, ZKSCAN2, TXN2, CSRNP1, ZNF280C, ABCB6, DERL2, HELZ, TRIB1, TMEM87A, KAT7,
DDA1, CASC3, CFL2, MAST2, S100P, SORBS1, GOLGB1, RRAGA, CWF19L2, RBM11, DMTN, CD2BP2, OSBPL2, USP36, TIMM29, BCAR3, GOLGA4, FNIP1, POLR2A, PRPF3, STON2, MED18, COL5A2, HBE1, CDR2,
VPS39, ATG14, GPR158, CFAP251, ZNF771, ZNF823, DGKI, VPS41, ARHGAP25, ZKSCAN1, NSUN3, PRRT3, ETV5, CNOT4, UBFD1, FAM50A, CDKL3, SPRYD3, ING4, GIGYF2, FAHD1, MFAP3, PARP2, NAT8, ZCCHC8,
MINDY1, LAMP1, CCDC9, IFNGR1, ABHD4, MTURN, MAFF, PNMA1, RFFL, SLC39A7, SLC38A1, UBN1, TET3, SUPT6H, UTP3, KLHL4, UNKL, PAGE2B, SH3BGRL3, RCN3, SEC22A, MTCH1, TCTA, SEC22B, KLHL24,
IDE, STIP1, BANP, AKR1C1, RAB22A, PEA15, ZNF622, SACK1G, MCEE, DNAJB1, ZFP41, LYSMD3, NR0B1, DCLRE1C, NLRP5, TXNDC15, COL6A3, SPATA12, SEC23A, SCAND1, UBC, ACVRL1, LRRN1, PLIN2, AAK1,
BAG1, CD22, YPEL2, ATP6V1D, SLC10A3, CNTFR, SSH1, TUFT1, IRAK2, EEIG1, PIAS1, SNX8, PLD3, EMC3, CDR2L, CCDC186, PRPF38A, USO1, EFCAB7, GPR3, CTSA, PEX3, STXBP3, RBM15, C6orf89,
STX18, NLRP12, PLEKHO1, NUS1, SLC35E1, RAB30, CLINT1, BNIP3, SLC11A2, LRRC43, DHX8, RNF6, ZNF322, PIMREG, LY96, SHC1, USP21, MLKL, PSMD13, PHRF1, IER5, RNF4, ECM1, GTF3C1, GPANK1,
ADPRH, CCRL2, FTH1, FBXO33, TMEM127, RUNDC1, FASTKD5, ABHD3, NUTM1, GREB1, NAPG, POC5, POLH, WHAMM, UGT2B15, VIRMA, HNRNPH2, TUBA4A, RAB32, C1S, TAF1A, ARHGEF40, UBE2O, DHDDS, SURF4,
TRPS1, ALG2, FICD, AMPD3, TCN2, PPP1R18, LAMC1, ZCCHC10, CALB1, EDAR, ZNF616, BMF, FXR2, CTSS, TRIM22, UFD1, TLR6, IER3, JAKMIP3, PLEKHM3, SPTAN1, KLHL31, ACBD3, TMEM167A, ZEB1,
MYEF2, TRIM38, COPA, ZNF136, EFL1, TMEM208, GOSR2, PROCR, ARRDC3, WIPF2, CSTA, GGT1, SLC35D2, CEP89, POMZP3, AIM2, HBP1, GCNT2, ATP6V0D1, AHCTF1, C1orf232, SDC4, PGM3, KIFBP, B4GALNT1,
RNF25, LYSET, TENT5B, CNPY4, DUSP5, VCX3B, NFKBIB, YIPF2, GPAT3, SF3B4, IER5L, ITPKC, TMEM158, FTL, GOLGA2, GNPDA1, MCL1, FAM8A1, AKR1C4, ZNF746, STX5, IGSF10, CANT1, FASTKD2, ASB6,
TSPAN9, TAF7, TMED2, CMTM1, THRAP3, HSP90B1, KCNE3, ARID5B, HERPUD1, DIS3, ZNF668, TNFAIP1, WDR47, VWA5A, SBDS, ZNF229, TNXB, DUSP3, CTSB, EDEM1, PLB1, POLD4, CIRSR, S100A10, INTS4,
BCL9L, GMNN, ADCY10, ARMCX3, SLC33A1, RWDD2A, TRPV2, AP1G1, SBF2, RGS9BP, KCTD21, ARHGEF4, KCNG2, SAP130, ZC3H18, HTRA3, HTATIP2, SPAG9, HUS1, GOLPH3L, ZNF593, MXD1, ADNP2, BCDIN3D, PSMC5,
RNF19B, PKM, B3GNT9, NMT1, NFX1, ASPH, CCDC121, HM13, IFITM10, LSG1, GMEB1, DIP2C, HSPA5, LEPROT, NQO1, TMEM242, MTMR4, PRR29, MRPS18C, PSMD11, SON, MLLT11, FLYWCH1, SQSTM1, CTTNBP2NL,
EIF4G3, NRIP3, LPCAT1, PTPRJ, NSFL1C, LUZP1, GOLGA3, SH3BGRL, CAMSAP2, NPLOC4, LRRC4B, PREB, TP53RK, SPTY2D1, SELENOK, ZSCAN12, PTPRN, MCRIP1, EGF, PIK3CG, PRKCB, CARD6, CRELD2, ATOSB, RUNX1T1,
CBLL1, SLC20A1, SGO1, NEDD4L, KYAT1, NDRG1, STT3A, CCR7, TTC39A, MBD4, PREX1, SPICE1, ZCCHC4, LIPH, GADD45G, PIP4K2C, MXD4, COIL, ZNF669, MAPK1IP1L, MCM5, VSTM4, COG3, GSTM4, ZYX,
ABCB11, SORCS1, MEPCE, XBP1, PNMA8A, AHCYL1, SLC22A11, TRAF6, VSIG10L, PSMD14, CLU, HEXIM1, EIF5, VDAC2, FNDC3B, MUC20, METTL4, SRPRA, CES1, SELENOS, LRRC8E, TOB1, TRAM1, CD276, MAGEA9B,
SPATS2L, RNF213, RER1, NXPE3, AKT1S1, ACD, EPS8, HSPA1A, MYBPC3, DSCAM, VEZF1, SRP54, TUBB3, KRT8, PTPN1, RFX3, AJUBA, RRBP1, PCDHB16, ATP2A2, RECQL, TXNL1, URGCP, DNAJB5, HNMT,
PIK3C3, DNAJC3, APBB2, EGFL7, HYOU1, TMEM39A, SAT2, MYO5A, PSMD6, VPS53, UGDH, DNAJB2, NUBP2, TSPYL2, ARMCX6, SERPINE1, ZRSR2, SCPEP1, RILPL1, MARCHF7, RBM22, DUSP13A, BLOC1S3, CALR, SLC38A3,
SMIM12, SLC6A6, INTS6, RUSC2, ASXL2, AGO3, PDIA3, CAP1, CTTN, TIMP4, ERCC3, CRIPT, ATP6V1B2, ATP6V0A1, PRAG1, TTC1, DHX16, VWC2L, ZFYVE1, CTIF, ZNRD2, PHLDA1, GBP2, RFPL4B, VCP,
RNASEL, LASP1, BAG5, STX3, SERF2, SLC4A1AP, TRPA1, TRIM5, MYNN, MAGEB6, UBALD1, EVI2B, NFXL1, RAX, C12orf57, SLC9A1, BEX2, MAP7D1, OTUD1, GGCX, SUDS3, ZFYVE26, TRIM69, LMNA, MAML1,
ZNF143, FAM177A1, HBEGF, MTERF1, DCUN1D3, BTBD7, MYL9, KLHL11, PLPP3, NINJ2, LAMB3, DYNC1H1, EPHX1, REPS1, ACOT13, TLR1, GPATCH3, CNIH3, TRIM26, UTP11, HCLS1, CAMK2G, UPP1, KLHDC7B, VXN,
UFM1, MSRB1, FAM161B, CRYZ, IL10RA, C9orf72, SLC26A11, ALDH1A1, DNTTIP2, GOSR1, ITSN1, FILIP1L, PPIB, IKBIP, WASHC2A, ABRAXAS2, ZNF619, MAP3K2, AIFM2, ZNF791, EPS15L1, GLI3, GNG4, ATP6V0B, SLC38A6,
SRC, ARL14EP, DNAJC2, TEX19, FNDC4, RC3H1, VDR, ARMC9, SPI1, LGALS8, IER3IP1, PELI1, KDM3A, ORMDL3, SAR1A, P4HB, LIN52, PLAA, NPL, COG7, ERLEC1, BLTP3B, KCNA6, MCOLN1, KLHL15,
ANXA9, CXCL8, TTF2, TUT4, ODAD2, SDF2L1, HSPH1, XPNPEP3, ARL11, ABL2, UBQLN2, OS9, DOK1, TULP3, RSBN1L, CREB3L3, ZIM3, TATDN1, ADGRF4, ANKFN1, ZNF267, ORAI2, TBC1D15, HEXB, TTC17,
C14orf119, SSX1, FAM13B, UBE2H, WDR26, MOAP1, ZNF547, KRT18, SHLD1, CTNS, CLSTN1, SMCR8, DNAJA1, COPB2, MRPL52, BTN2A1, CNTNAP4, MYT1, ADPGK, ZNF652, TVP23C-CDRT4, S100Z, OTUD5, PNPLA8, CDC5L,
RGPD2, PPP2R2D, ISG20, CUEDC1, CDK18, CRYBG1, GPX5, ITPR2, POLR3A, MNAT1, ICAM2, RIC8A, AMPD2, DNAJA4, GNL3, SLC45A3, C19orf81, CNPY3, SYVN1, GNS, UBXN4, B2M, SETD7, LRP10, MKLN1,
YPEL5, VMA12, EID3, CHPF2, PKD2L1, LRRC8A, SPEF2, PHLDA2, NAP1L2, SLC41A2, YKT6, GABARAPL1, TRIM23, PDXDC1, KLHL21, NLRP4, NDRG2, FOSL1, PPP3CB, YJU2, NUP153, ERP44, CDPF1, TANC2, PPP1R15B,
CGRRF1, CHORDC1, HSPA1B, CD53, DAPK3, BATF2, RAB5A, GLRX, CIPC, SNX21, PSMC2, NCF2, ZNF207, BOD1, STAC3, NYAP1, REEP5, BABAM1, QTMAN, ZNF845, DNAJB11, TOM1, CCDC174, GCLM, DPH3,
TMEM156, CYRIA, REXO2, GSR, JOSD2, PPIF, GCLC, RRAGC, DAB2, ARMCX1, PRPF6, SRXN1, EHD2, SLC38A12, TPRX2, GALK2, ZFAND5, SLC7A6, GSTM3, STAM2, IL1R1, SSR3, CYB561, EIF2AK3, OSER1,
BIN1, FGD6, BAG3, GMPPB, DYSF, MILR1, HACD1, SHTN1, VPS37C, SNX19, TRIM16, FCRLA, PSMA1, PCYT1A, MAOA, CDKN3, BCAN, PRDX1, ZBTB43, ZFPL1, PRRC1, WASHC2C, OR1L8, RPAP2, PLPBP,
SF3B1, HLA-C, ZFAND2A, NFKB2, RNASE3, SPSB3, ZNF93, SLC25A44, AP5B1, TNFSF9, ZBTB5, SLC35A2, RLIM, ENTPD7, FKBP14, CALU, PDXK, POLR3D, SAMD8, TUBB2A, SPATS2, DPP9, PELO, AKR1C3, DHRS9,
ZNF165, INTS8, GBE1, GPNMB, VCPIP1, CDK5RAP2, ABCD1, BRF2, RANBP6, NRCAM, DIPK1A, BRIP1, IL6R, SEC31A, MEIOC, KBTBD2, METAP1, PGF, HVCN1, ALG11, SEC13, SEC11C, BRPF3, IRAG1, CAPN2,
TRIM55, TANGO2, CRYAB, PARP14, TMEM120A, MYH14, EDC3, BTBD9, XRCC4, GLIS1, FOSL2, PPY, SULT1A1, TIMM10B, AFF4, CPT1C, SPNS1, ANKHD1, TJP2, TMEM245, CREB3L1, RNF169, TNFRSF12A, PARP4, F2RL2,
GPC1, SLC30A5, CYB5R1, PSMC1, KRT15, RNF121, VEGFD, NXF2, PSG8, SFTPA2, DUSP12, SSR1, CSF1, DNAJB9, PSMD3, SRP19, LPXN, SH3BP5, NMT2, NANP, ANKRD49, IL2RB, KPNA1, DAPP1, MAG,
AKR1C2, CCNYL1, IFI16, COX17, AVPI1, HMCN1, TRAM2, SLC35B3, SEC61G, LRRC59, NRBF2, GLG1, KIF13B, MAGEA2B, COMMD9, CLN3, DST, PSMC4, FBXO30, HLA-E, GPATCH1, CREM, PSMB2, ANXA5, PELI2,
SLFN14, PDCD6IP, JUN, ZC3HAV1, ABCC2, SLC5A11, CYP4F3, HCFC1, KYNU, JMJD6, TRIP4, MOGAT1, CCDC88B, MIA3, ZNF761, ZFP36, RNF185, CCR3, CLIP1, RAD18, MED15, PRDM4, TUT7, PPP2R3C, SYNJ2,
FILIP1, ZNF469, SLC2A12, GRIN2D, ATG12, TCEAL4, SEC24B, POPDC3, TFPT, CCDC163, MAFK, NKIRAS1, MINAR1, RFPL4A, ZNF112, TAF13, EXOC8, RNF39, ZNF280A, ETV3, PSMC6, FCGR1A, FAM219A, ADAP1, TTC3,
MORF4L2, ARFIP2, IFI27L2, ANKRD33, BHLHE40, DPM3, TFG, EHD1, THAP9, RMC1, PSCA, DDX3X, FLNC, SELENOM, HIF1AN

Down-regulated or lower (763):
FXYD4 PLPPR3 PLXNB2 MMP15 POTEH GNG2 NOS1AP TMTC4 MC1R CCDC68 MBLAC2 PCNX4 ENOSF1 SCLY SAPCD1 PWWP3A ZNF706 PHF7 DSC3 SLC7A1 R3HDM2 LARGE2 HNRNPD TPCN2 COL6A5
ACLY STX17 CCDC85C COLGALT1 KDELR2 AMMECR1 ATG2B ZFAND1 KLF13 LHX6 TIMM8A NHLRC3 DNA2 SOX12 TTLL6 HSPG2 SOCS2 SORBS3 ATF7IP2 EVL DNMT3A CYP4V2 LMBR1 GAB3 ADD2
MTHFR TGOLN2 PFKFB2 UBAC1 IARS1 ADCY8 TPR NEK3 PABPC1 RFC5 PGAP3 IQSEC2 UNC13D BMP2K KIAA1614 GRB10 PLEKHG4 ZFHX3 TERT PPCDC SLC12A7 TNFAIP3 GYG2 ACTR1B LYRM9
CENPF DOCK9 RAVER2 FBRSL1 ZNF717 MAP3K4 KIF23 POLA1 NPRL3 DOCK8 ACAD10 GSTK1 MYO18A CCDC18 WNT3 EZH2 CMTM4 TRANK1 SLC41A1 ASPNAT GTF2IRD1 JAK2 RAB11FIP4 RABL6 SEPSECS
PABPC4 RABGGTA CORO2A RBFA AKNA ZNF76 ZNF30 ZNF496 SLIT2 VANGL2 GFI1B RNF123 PNPO UROS RUNX2 DEPDC4 LTBP1 CAMKK2 ABO ALDH4A1 NOTUM GBP4 FOXH1 PIEZO1 ZC3H7B
NUP210 GTPBP3 CLCNKB STK25 PTGES3L CYB5A ARHGEF19 TTLL12 MINDY4 PPARGC1B MMP17 HES6 KCNQ5 NADK2 TCP11L1 ERBB2 BRD3 INTS6L CDK2 SPTBN2 PCYT2 KREMEN2 ZBTB44 MEIOSIN CROT
DET1 STING1 ATP8B3 ARHGEF39 TFAP4 MTR SMARCA2 FBXO4 TOP2B NKX3-2 RIPOR3 ABHD2 PCYOX1L HAND2 POU4F1 FAM86B1 MEF2C E2F3 BLK PTK7 TGM2 AMER1 DHX9 GALNT12 SMPDL3B
TAMM41 PKP4 C2CD5 TAF1 POLL SLC68A1 CTSH TNS4 PDHA1 STC2 STMN3 TRIM66 TBCK RALGAPA2 H2BC11 TBX18 KCTD15 LRBA CENPI TUBE1 GALNT2 ALDH5A1 DHCR7 SNX5 ZNF554
GNAQ SEPTIN8 GSE1 HOXB8 NLRP6 CRB2 PON2 TUBGCP2 HECW2 CFI ZMYND19 MTERF2 PAPPA SUPT16H ERFE CYP2R1 LRCH2 HNRNPA1 DNMT1 MVK RPS6KL1 SORD SPPL2B ANKFY1 APBA2
HEMGN SEC22C HHEX IL16 MBD3L3 PDE1A GEN1 NT5M EPHX2 LDHD KIF15 LAS1L ANKMY1 WDR27 MYL10 PPP1R26 RASGRP1 AIG1 CTDSP1 TMT1A ZFPM1 PYCR2 KLHDC4 SEC14L3 RELN
SRD5A1 PLEKHH1 GPT2 SLC33A2 FYCO1 PCID2 AP2A1 LMNB1 DLC1 CNKSR3 RIC1 PSMG4 LMO2 ZNF33B CDCA7 WDHD1 TCAF1 USP48 DLX1 GLB1L2 XPO5 ZNF730 SCARF1 RCSD1 DLX4
ARFRP1 AQP10 LEPROT DBN1 ARHGAP22 PLXNB3 CD163L1 IL40 RAD52 DGKZ NDUFA10 PPP1R9B TIMELESS SMARCC2 CLCN5 CEP164 PKLR CELSR2 RWDD3 PACS2 NAA40 CYP4A11 SLX4 GATA2 PFKL
ANPEP PTK2B MS4A4A WWC2 PTPN22 HMGB2 ACSM1 EFHC2 GDA MUC1 WDR4 DGAT2 CR1 TMEM132A ANTKMT ZFYVE21 NAA80 FAM184A DIPK1B ADGRB3 GCDH DNAJC19 SLC24A1 SLC2A8 RWDD2B
TAB3 GRAP2 PRKAR1B FAM178B LRATD1 CBFA2T3 MSL3 FADS2 TOP2A RAG1 HOXB9 RUNX1 AKAP1 TESMIN SDSL PCSK9 ANKRD36 RBMS2 HEATR1 TLCD2 FBF1 IL9R ATP1B2 PLXNC1 AARS1
HTR1F PMS1 DHODH DLK1 BCOR GALNT10 ACAD9 CTBP1 GLCCI1 CARD10 ZNF696 TRIM14 CBX3 COMTD1 SLC30A10 ACACB SEMA4C ANKRD27 H2BC4 PHKA2 TOM1L2 BIVM MTHFSD ZMYND8 FDXR
PLCB2 SPTB SH2B3 PAX6 ARHGAP4 DDIT4 NFATC2 LDB2 TMOD1 TKFC FGFR3 MYO16 LILRA2 CPLANE2 MVD PFAS IGF2BP1 RASGRP2 MRC2 SPRED2 GPCPD1 CELSR3 CTXN1 TACC3 ZNF318
ADGRV1 KCNC3 TRIB2 DHH PABIR2 U2SURP ATP2A3 HEPH CSNK1G2 ANKRD63 ZFP90 PIK3CB CABIN1 WNK4 NCAPG2 ONECUT2 CFAP161 RCC2 SEMA3F SIRT5 ESPL1 BLM PER2 PPP2R5C PPAN-P2RY11
PDZD8 STX2 CD2 STRADA NFIA DENND6B WASF1 UNC5B C1orf226 FGFR4 FRMD4A MEN1 SCD SLC25A34 NSD2 STK39 SREBF1 ZNF132 ADAMTSL4 PIK3R2 MEX3B ZNF595 NR1H4 NT5C DCBLD2
TRIM45 SOX5 PLCXD1 UPP2 EXO1 ARHGAP11A ATP7B EPX PRSS16 EPSTI1 HLCS IVNS1ABP SMIM19 MTA1 PIGO ACACA ZNF711 TAF15 FANCI CEP83 BPHL CDC7 GLUL TMEM150A CLMB
STK11 TMEM129 RBP5 RESF1 PTGES2 CEP192 TRIOBP AKT1 PTGR3 SPATC1L AIF1L H3C7 LRP5 F8 ZHX3 NCAPD3 BCL7A RAD9B MRRF BTBD2 CCNE1 OBSCN TMEM267 RBMX HMBS
CBX5 LMLN MYO3B RETSAT P2RX1 VWDE TP73 C20orf204 PCOLCE POLD1 CLTCL1 PDE7A PKN3 TMCO6 SCN4A SLC25A42 TPBG ACADSB ENKD1 SFMBT2 CD99L2 MACROD1 VPS13D TK2 HPS4
PLAGL1 SPC24 RNF214 TMEM131L TEDC2 EHHADH ITGA4 ASB1 HNRNPU DCAF17 USH1G MIOS KIT MAP3K5 FAM234A SLC38A10 MYO19 SRPK3 WDR35 ATP11C HMX3 BRME1 OOSP4B ISYNA1 TMPRSS9
SCAND3 KLF10 ABCA3 DEPTOR FASN CYB5R5 SLC35E2B TRA2A TBC1D14 GOLIM4 PRKX PRKCSH ADAMTS3 ANAPC1 KCNH2 DCHS2 GPR174 ARRDC4 ACSM3 SH2D3A DENND1A DDX42 ING5 PIKFYVE SLC25A12
LRRC45 CEP41 PRR5-ARHGAP8 MCCC2 MEX3A NUP62CL CDC42BPG ABCA7 CCDC88C LEF1 CCDC169 CHCHD7 KIAA0586 SLC25A10 APH1B PDE4DIP FOXP1 PRXL2B NRM LCNL1 EHBP1L1 COLGALT2 MLXIP SCARB1 TIPE1
CD46 DOCK4 HMGN5 DAZAP1 ERMARD NUDT8 PPM1M IGF2BP2 UXT PCSK7 ST6GALNAC1 ZC3H6 TFR2 TXNIP RAD54L BMX C10orf71 PDCD11 PTP4A3 MINK1 TSEN2 ESPN CSPP1 MATK KIAA0319L
STAT5B OSBPL3 ARL6IP6 SPIDR ANKS6 SNRNP200 SLC37A4 PPM1H MYO1D IGSF3 EPHB6 TNRC18 MPHOSPH9 ATP8B2 CCND2 NR6A1 ICA1 GRAMD4 TMEM63B LETM1 ZNF618 MECOM PAQR8 TELO2 LRIG1
STAT5A LAMB1 CHST3 TLE2 MYH10 NFKB1 GTF2H3 ZNF429 RYR1 BBS2 C21orf58 NEK8 SLC25A23 HGSNAT ARHGAP39 ICAM5 H2AC11 ZIC2 ENTR1 NSMCE4A REEP6 TONSL ILF3 PLCD1 PLEKHH3
PHF19 MYB GUF1 ESYT1 ENPP3 CARD9 MFSD2B ROBO2 GTF2I HNRNPA2B1 ANK1 THEMIS2 DNMT3B CD47 PCK2 NIN MNX1 QTGAL FAM120A ARHGAP11B DDHD2 PCMTD2 VPS26B PDE3B MICAL2
ERCC2 ELAC1 ADAT1 DHRS11 RASGRP4 PLEKHA5 SFXN2 DCST1 NASP TGFBR3L MPRIP CLN6 TMC6 TM7SF2 ZNF609 KLHL36 BCKDHB TBCD MED16 OGDHL OR2AT4 SH3PXD2A FBXO31 ITGA2B MEGF8
GTPBP6 ELOVL6 UBXN10 PYROXD2 UHRF1 SLC44A2 LARP1 CDC42SE1 GDF11 TGFB3 OGFOD3 STEAP3 GPAA1 FKBP5 DYNC2I2 KMT5A PHF10 ST8SIA6 ITPK1 SUN1 PTPRS AGRN PGAP2 ADAM22 MLLT6
PAFAH2 E2F8 DHRS2 ASTN1 XPO1 SIAE DZIP3 DCAF8L2 TRIM65 VPS52 ARVCF NAV1 ROGDI
